Organism: Homo sapiens
Source: Enrichr library LINCS L1000 Chem Pert
Set type: genes differentially expressed after treatment with a drug or compound
Resource: https://clue.io/

Up-regulated or higher (65):
ADH5, ANO10, APC2, ARHGEF3, ATP6V0E1, BIRC2, BNIP3, CALU, CAPRIN1, CASC3, CBLL1, CDK16, CEBPZ, CETN1, COCH, COLGALT2, CRAT, CXCL2, DCAF11, DIMT1, EPS15, FLJ42627, GJB3, GRK6, GRN,
HOXB8, HSPG2, HTR3A, HUNK, HUS1, HYOU1, IFNGR1, IL17RC, IL22RA1, IQCH, KAT8, KBTBD2, KIF5C, LRPAP1, MICALL1, MS4A12, NKAPD1, NOX4, NPHP4, NPM1, NPY, PATJ, POU5F1B, PSG1, PTPRC,
RFC2, RFX5, SYNRG, TBC1D9, TCF20, TCFL5, TCP11L1, TGM2, TM4SF1, UGT8, WASHC3, WDR7, XK, ZNF821, ZNF83

Down-regulated or lower (44):
ADCY2, ADGRB3, ADM, AICDA, AMZ2, ARHGAP12, ARL3, ATP6V0C, ATXN7L1, BABAM2, BAIAP3, BEND5, C6orf62, CAMKK2, CCL5, CEACAM5, CEP135, CHIC2, CRB1, CTNND1, CYP2A7, DAXX, DDX3X, DHRS12, DHX29,
DYNC2LI1, EGFR, EHMT1, ELAVL1, EPHB1, ETNK1, FAM50A, FN1, GABRR2, LEPR, MAPKAPK2, MYL9, NUS1P3, OXA1L, RECK, SBSPON, SLC25A16, SLC27A3, SOX11

Gene set: CPC013 HA1E 6H-BRD-A81530502-10.0
